# CPC002 PC3 24H-my-5445-10.0

Organism: Homo sapiens
Source: Enrichr library LINCS L1000 Chem Pert
Set type: genes differentially expressed after treatment with a drug or compound
Resource: https://clue.io/

Up-regulated or higher (37):
CEP76, EPOR, MELK, ABCA5, CRY2, PAX4, NKAPD1, FAM149B1, RAP1GAP, PLCE1, NPHP4, CORO1A, CREB3L1, GRN, CCHCR1, ARID4B, ERG, NOSIP, ALDOB, DMWD, CYB5B, RNMT, NR2F6, PTMA, ITGB3,
CALM1, FTSJ1, ATG9A, ADH5, CDH3, EPS8, TRAPPC3, BCAS3, DTL, AKT1, GADD45B, CDKN2D

Down-regulated or lower (3):
- ATF7IP (activating transcription factor 7 interacting protein)
- ITIH4 (inter-alpha-trypsin inhibitor heavy chain 4)
- NRP1 (neuropilin 1)
